CRCGN015_MCF10A.TP53.M_24H:L17
Homo sapiens, Harmonizome dataset Carcinogenome Chemical Perturbation Carcinogenicity Signatures

2,3-dibromo-1-propanol 33.6 um perturbation at 24 h in MCF10A.TP53.M (Carcinogenome)

Set type: small molecule perturbation
Association: gene-small molecule perturbation associations by differential expression of gene following small molecule perturbation
Measurement: gene expression by L1000 assay

Increased expression (15):
CCP110, IDE, MOK, SNCA, NOSIP, LORICRIN, ABL1, ERI2, CADM1, KRT1, TYRP1, FLG, BDH1, CEP57, PECR

Decreased expression (16):
UFM1, PCNA, HSPA1A, CD58, CDS2, TMEM230, PPIC, MTERF3, LOC112694756, HSD3B1, ANXA2, KIN, VCPKMT, IDH3B, SNX5, PLK3
